Organism: Homo sapiens
Source: CM4AI KOLF21J CRISPRi Gene Perturbation Atlas, Harmonizome

Up-regulated genes (215):
TYRP1, NELFA, CLDN9, C1orf74, TDRD6, CRLF3, HSPA1L, NIPAL2, UBE2M, HGD, PATE2, SLC22A11, KCNK15, PDILT, FEZF1, PRDM9, HSPB9, YY2, FGF6, ZEB2, GJD3, HOATZ, WFDC10A, GALNT5, TOMM5,
SMIM9, SF3A3, KCNA6, S100A13, MAGED4B, OTOP3, IL9R, ISX, COMT, NR5A1, G6PC3, GBX2, PDIA2, PDK4, OSGIN1, WEE2, GIPC3, MARCKSL1, PRDM7, SLA2, KCNK4, OPRL1, PEBP1, OLFML3, TGM6,
HK3, GOLGA6A, LGI1, PAK1IP1, IL17REL, RLBP1, DDX4, NIP7, GOLGA8N, CNGB1, GAS2L2, TBXA2R, FBXL13, CD3E, HEPHL1, OR6C76, SERPINB3, NPR3, PABPC3, MEIG1, GOLGA6B, TIAL1, TBX15, SLC25A11, CD300LF,
DNASE1L2, ALOX5AP, PATE4, SANBR, LPO, MYOZ2, PDZD9, NOX1, SLC7A9, CYP2J2, PRTN3, LACTBL1, PLAAT2, NKX2-4, SMCP, ACP4, TDO2, SLC26A4, HMX3, MRPL36, ACTL10, SETSIP, GOLGA6D, GPR26, CCDC34,
GLT1D1, PGA5, SPMAP1, ABCA8, SPMIP3, IFT54, FIMP1, FPR3, PLCZ1, TXNDC8, ADIRF, C22orf31, TRIM74, ZBED6, MSANTD2, OR51A4, NXPH3, BDKRB1, CSHL1, PEAK3, BEX5, VCF2, CRYZL2P-SEC16B, C21orf58, ATP5F1C,
MPZL2, ATP5PF, CELF6, RXRG, ZNF648, RREB1, DNAAF8, ACADM, OTUD6A, PPP1R27, TRIM7, ADGRE1, PSAPL1, SLC6A13, PORCN, TEDC2, GUCY2D, C1orf94, CCDC152, PNLIPRP3, CASQ1, SACK1B, CD8A, TAL2, RASAL3,
CIMIP2C, CCDC117, OR52E4, SPATA22, GLUD2, SLITRK1, SRD5A2, ZNF366, JUND, ATP6V0D2, RUNX3, CTSF, CIB4, SERPINB6, INMT, HSP90AB1, OASL, COX6B1, TPSB2, FBXO46, BARD1, RBCK1, MRC1, RAD23A, DMTF1,
TMIE, NSMF, OR2J2, TEKT5, AGTRAP, NHLRC1, CCIN, ABHD16B, CHI3L2, CLDN5, C2orf66, PTP4A2, GMNN, OR5B2, MISP, CCL27, FGFBP2, GLYAT, MAPRE2, OR52H1, RIPK4, SLC51B, EVPL, ZCCHC12, ZNF865,
RLN1, RPL8, OR56B2, LRFN1, SEL1L2, GARIN1B, GPR55, RSAD2, CLUH, MID2, CFP, CHID1, KLF2, PECAM1, GPR149

Silenced gene: ZNF644
